Set: hydroxyamphetamine
Species: Homo sapiens
Database: Harmonizome dataset LINCS L1000 CMAP Chemical Perturbation Consensus Signatures
Set type: small molecule perturbation
Association: gene-small molecule associations by differential expression of gene following small molecule perturbation
Measurement: gene expression by L1000 assay

Increased expression (258):
TRMT1L, HAX1, ARB2A, THYN1, ROBO1, IMPACT, C2orf42, CPEB3, SNAPC5, PDZRN4, FBXL4, TRAPPC13, ATP1A2, PCP4, ADAM7, FAM114A2, METTL4, PSG3, VPS45, SGCD, PPM1H, RABL3, PBLD, ZMYM4, PDE5A,
SRBD1, PARK7, ZBTB20, VAMP4, NEK1, HMGN3, ZNF532, ELP4, MANEA, KCNJ3, DCLRE1A, MED7, SUOX, MGMT, VIPAS39, RCAN2, ZWINT, S100PBP, IGFBP6, FAM169A, ARFIP1, CRISP1, PTTG3P, PARN, SCRN3,
HERC4, CA10, ZNF174, PIGV, APTX, ZMYM1, ELSPBP1, ABHD10, THAP10, MAGEC3, PARG, CPB1, STAMBP, EHHADH, EDDM3A, TXNDC15, ASB8, HMGN4, NIT2, STK39, ATMIN, MYO1F, LINC00588, SMARCA2, NSL1,
C2CD5, PPEF1, TMEM35A, RAB29, RAD17, SUPT7L, MTIF2, KAT2B, STX8, ANGEL2, DNAJC12, MOCS2, ETFDH, HMGCL, ZNF329, GABRA3, MRPL49, SLC35A5, RNF32, ASCC3, DCC, APOB, WDR41, NFU1, MIA2,
ISL1, WWP1, PIGK, GLRX2, CSTF2T, SLC25A16, EIF4E, HSPA1L, AGA, RIT2, TMA16, PLEKHA5, H1-5, MKKS, CYP39A1, BRS3, AGBL5, CREBL2, F13B, ARL15, STX6, CDC73, CBR4, TRMT44, NSUN7,
HSPA1A, PNPLA4, RPP30, TTLL1, ZIC1, MRPS18C, GNAL, ZFAND6, ULK2, RMND5B, BCAS3, ZCCHC4, FBXO7, NIBAN1, CCNB2, BCL2L13, SOX5, SLC8A1, ZBED8, KCND1, XPOT, AKAP10, GOLPH3L, EPHA7, CISD1,
TOMM70, FANCG, PPIP5K2, DIAPH3, CHEK2, ENPP4, ZNF518A, SEMA3E, ATF2, GIN1, KLHDC2, NUP37, KLRF1, PIMREG, PMCHL1, RRAGB, RNF5, RIPOR2, IBTK, HMG20A, SCN9A, FAM149B1, MAGOHB, NEUROD1, GYG1,
IRF2, ZNF785, PCYT1B, MAP3K7, ICE2, DNAJC13, ZNF41, IFNA1, DPYD, CILK1, YIPF4, CDC14B, MTHFR, GPR18, TRPC4, SMARCAL1, CUTA, SMUG1, MRPS27, CDC42EP3, GPX5, RPS6KC1, DNAJB14, PSG5, CKS1B,
GCM2, RHOQ, MINPP1, FAHD2A, GPATCH2, COX16, PRKG2, H2AZ1, PPM1E, SHOX2, C1orf21, NLGN1, VPS50, ETAA1, ERLIN1, KLF11, LEPR, ANKRD40, ZNF287, GZMB, PIK3C2G, TRPV1, BMP8B, SYNM, TMEM39A,
ECI1, KCNAB1, EDDM3B, SMPX, MYH1, GYS2, RIMS2, MYBL1, CLEC3B, ARMCX6, OARD1, SUCLG1, NPVF, USP21, APOOL, DZIP3, UPK1A, TTBK2, ZNF214, ONECUT2, TFAP2A, GOLGA1, ATP6V0E1, DEFB126, HPS4,
SIM1, MANSC1, AGTR1, HMGN5, GLB1L, SLCO1B1, SLC34A1, POPDC2

Decreased expression (204):
IER3, EDN1, KDM4B, UBE2G2, B3GNT2, RGCC, PLIN3, NOLC1, YBX3, MDH2, UBE2H, CDKN1A, KLF6, BLTP2, UBXN7, CAMK2A, PDIA5, THTPA, IL3RA, PLK3, ZNF430, CEBPE, CBX6, IGSF9B, PEX16,
POM121, PLEC, HOXB3, CLCF1, SDK2, EXD3, MYC, GABRD, C1orf116, TICAM1, RASA3, VPS13D, GIT1, CEBPA, GET1, OSGIN1, RPS26, GSTM2, FBRS, YWHAH, MAFG, LRRC42, KCNK5, SOX4, SPP1,
PRKDC, RPL36, PML, MAP1S, PAQR6, KCNQ1DN, NOP56, HIVEP2, PRKCD, SLC35E1, PWP2, DTX2, LDLR, B3GNT3, AHCY, THEMIS2, POLG, CTDP1, PMS2P3, HNF1A, AGER, ITGB3, ADAM15, SAMD14, IL36R,
TOMM40, STAT3, TRIM25, MYO1E, MST1R, GSTP1, PITPNM1, POLR1C, SLC18A2, EPN1, ERF, SPATA2L, FOXJ1, INKA2, PNMA3, KDM5B, EZR, UBTD1, MAP1LC3C, RPLP2, TCOF1, BICRA, SLC8B1, RETN, GAB2,
CXADR, ISG20L2, EPPK1, GLP1R, HTR1E, ALDH18A1, KCNA4, PRMT2IP, RASSF7, UNC93B1, SAMD4B, PRKD2, CD28, ALS2CL, JUN, SERPINE1, PUM1, MYO15A, SQLE, MLXIP, CYP46A1, ELL, TNFRSF12A, TBX19, XYLB,
ABHD17B, KCNN3, GLI1, BOP1, KAT6A, SCRIB, RAC2, LRRFIP1, SMOX, COQ8B, ZNF207, GPC1, TUBA4B, SCN3B, IRF5, DHCR24, RPS8, F2RL1, TTYH1, CDC37, PDCD5, TMEM248, CFAP298, RBMS1, LLGL2,
GOLGA2, CRHR1, RASL10A, ZC3H7B, PTPRB, PLXNA3, HNRNPF, KRT3, SYNGR2, HS3ST2, YWHAB, MAK, GFUS, BIK, ZIM2, PPRC1, KCNK7, RPL13, RAB11FIP1, SLC6A6, SYN1, INPP5A, PSMD11, CEP170B, CIC,
NFKB2, MEGF8, CMKLR1, SLC39A4, PER2, DENND6B, PRNP, PNMA8A, ABTB2, SNAI1, ELOVL1, BCL2L11, NHERF4, ZNF224, DOC2B, LSR, CCL2, LRRK1, AKAP1, IDH2, TACR2, LRIG1, TPPP, AQP8, MPO,
PTAFR, ZNF696, N4BP3, TCF7
